Organism: Homo sapiens
Source: Enrichr library LINCS L1000 Chem Pert Consensus Sigs
Set type: genes differentially expressed after treatment with a drug or compound
Resource: https://maayanlab.cloud/sigcom-lincs/#/Download

Up-regulated or higher (247):
IKBKE, OSBPL10, CXCL1, NELL2, ABLIM1, TM4SF1, CD27, AHR, RRAS2, ACTC1, EHD3, TARP, LXN, DEFA5, CXCL6, CD200, TGFA, LCP1, FXYD3, FBXO21, MAGEA12, TUBB6, PNISR, S100P, MMP12,
TSPAN8, TNFRSF17, TRIB2, TFF1, EDEM1, SLC39A14, ELP1, ENOPH1, OPN3, ADM, BIRC2, FBP1, IRF8, GCNT3, BEX1, MAP3K5, INSR, LIMA1, GBP2, UST, PLA2G2A, COQ2, AIM2, PLAC8, MUC5B,
HK2, PPP1R3C, ITGA4, LCN2, CTSB, NKG7, GATM, HSD17B6, P3H2, GRIA2, APOBEC3G, HBB, NDC80, CD69, LEF1, RRM2, UBE2J1, CEACAM5, NIT1, CXCL9, CD58, MXRA7, MOCOS, ALOX5, AKAP7,
SERPINB9, CEP55, SFRP1, MFSD1, SLAMF7, GALC, ZEB2, BHLHE41, PTGIS, KRT15, SCD5, FZD6, PPFIBP2, DNAJB6, ARHGEF3, SLC30A1, CCN2, PHLDA2, JCHAIN, ZFPM2, STC1, LPGAT1, PDE4B, SGK1, ITGAM,
DST, NPTX2, GPRC5A, PLAUR, TPP1, LRP4, GPX2, TMEM158, MAGEA6, TFRC, TXNDC9, CLEC2B, TMEM123, HEPH, GLIPR1, PDGFRA, WNT5A, ANXA2, CHSY1, SMAP1, CDK19, CCN1, JMJD6, HHEX, PDZRN3,
RGS16, S100A8, TG, COLEC11, MGST2, CXCL11, SCG2, ENTPD1, ZWINT, GNA14, PSCA, S100A7, PLCB1, MAD2L1, CDS1, DLK1, GJA1, GCH1, EFHD2, MAGEA3, POU2AF1, TBX3, MMP11, KIF20A, VLDLR,
CASP10, LMO2, LUM, BASP1, PCLAF, STUB1, WEE1, LYZ, TYMS, CD40, DUSP5, PRR16, PHYH, UCP2, SEMA4A, TLR4, LAT2, ADAMDEC1, SERPINE2, SMS, RARRES1, HOXC6, RTN2, DNMT1, AGR2,
EAF2, GREM1, KAZN, CSGALNACT1, SLC2A5, PHLDA1, CD55, ATP2B1, NID2, COL6A3, FAM3C, GAD1, TTN, GPA33, SLC38A1, IKZF1, NTS, OLFM4, DCN, RECK, TBC1D9, SRGN, TCN1, LIMCH1, SAMSN1,
MNDA, R3HDM1, EXT1, EVI2A, HTATIP2, CD38, RTN1, PLIN2, DUOX2, CEACAM6, TPD52L1, AZGP1, EGR2, WSB2, CYTIP, S100A9, PLXNC1, RIMS2, MYO6, ADGRL2, MSL1, LGR5, ADCY9, FSD1, GALNT3,
IDO1, NEK2, CST1, PALLD, ARFGEF2, PLK2, STAR, REG1B, RGS4, PLAAT4, PIGB, GZMA, NHERF1, CCNB2, NNMT, CXCL12, BLNK, CXCL8, LY96, GBP1, REG1A, MGAT2

Down-regulated or lower (241):
NPC2, CYP27A1, HS3ST2, EIF3F, GPC3, RRAD, RPS25, IGFBP2, EDF1, FADS2, HSBP1, CYP1A1, NBPF10, OXA1L, HAL, NKX2-1, FXYD1, VWA5A, TXN, CAPZB, RPL10A, ESD, CORO1A, GPR88, HLA-B,
TSPAN3, ATP8B1, ATF4, ATP5MC2, GNAS, TES, CKB, FOXC1, ARRB2, APOD, SFTPB, EIF2S3, AKR1C1, ZNF160, FBXO11, ZNF44, GUK1, COPZ2, TNIP1, DRAP1, BSG, MBP, E2F2, PPP1R14B, TMEM259,
CTDSPL, MX2, ATP5F1E, FABP5, RCC1, ELN, CRLF1, SPIN1, CA12, PHLDA3, TBCB, RBP4, LDHB, PGGHG, POLR2J, CNBP, IL17RB, AK4, RAMP1, UBL5, ISG15, KCTD12, CRK, AP1S1, PRELP,
MFNG, ITM2A, PLTP, AQP1, DPT, FAM107A, MAGT1, AQP4, SELENOP, CADM1, SLC25A6, CUEDC1, TXNIP, FN1, RFNG, PPP1R1A, PKM, ERI3, DEFB1, ERGIC3, LYRM4, IGFBP4, RPL14, HPGD, AHNAK2,
SFTPC, BBOF1, RABGAP1L, RPS5, BANF1, KRT5, TPSAB1, SGCE, LAMP3, POLR2I, PMM1, FGFR3, IFIT1, SRPX, BCAM, HELLS, CD59, ADARB1, IL1A, GANAB, PUF60, NDUFB7, RPS8, NOTCH2NLA, YBX1,
HDGFL3, BACE2, FCGRT, PTMS, SCGB1A1, RPL36, TFPI2, GSTP1, LTBP3, ALOX15B, BPHL, ASMTL, KLF6, UQCRH, RGCC, MCAM, STK10, TGFBR2, NFATC3, IL6R, GAS6, IFI6, ANXA6, HMG20B, TUBB,
FAXDC2, RPL35A, RIPK4, AREG, EEF1D, ISOC1, IFI44L, SFTPA2, IFI27, FST, DAPK1, DLST, GTF2H3, LGALS1, CDCA4, TAGLN2, OASL, CD9, CSRP1, RNASE1, LPP, SCRG1, ACTB, NDUFB6, TGFBI,
SPINK1, TRMT112, LTBP1, RPL35, BAD, ANGPT1, IFITM1, PELI1, BAX, PFN2, FAU, NPM1, TNS1, SRC, LPL, COL4A2, PLLP, TUBB2A, GRK2, PFKL, MX1, CRYL1, FBXL12, PTN, FAH,
IFIT2, KLF9, PLEKHB1, NUTF2, ACP6, MFAP2, LAMC2, POLR2J2, ACKR1, NPIPB3, TPSB2, MAL, HAUS2, MAP4K4, RPA3, RPS6KB2, SEC61B, ITPKB, VPS72, TUBB2B, AKR1C2, SF3B2, GTF2F1, KRT14, CRIP2,
GALNT6, CGA, EPAS1, NRIP3, RAB14, EIF1AY, RHOC, HNRNPA0, SMTN, PTP4A3, GNB2, RAB5C, EEF1B2, MCOLN1, ZBTB16, EIF3H

Gene set: Parecoxib
